# Diethylstilbestrol-280 mg/kg in Corn Oil-Rat-Liver-0.25d

Organism: Rattus norvegicus
Source: Enrichr library DrugMatrix
Set type: genes differentially expressed in rat or human cells and tissues after a compound
Resource: https://ntp.niehs.nih.gov/drugmatrix/

Up-regulated or higher (285):
Mapk14, Pawr, Nop58, Tsku, Timm10, Fgb, Pdk4, Rnf10, Nr0b2, Rexo2, Trim28, Armc10, Snrpb, Hao2, Ddx24, P4ha2, Isg20l1, Hspb3, Manf, Ces1c, Paics, Eif4a1, Nob1, Stbd1, Lurap1l,
Utp3, Mgat2, Gch1, Atp2b1, Rps15, Creg1, P4hb, Timcc, Npm1, Perp, Mtdh, Mrps5, Prdx1, Mgat3, Sdf2l1, Eif2s2, Eif4ebp1, Gda, Abcc2, Alas1, Pgap6, Pole4, Serpina3c, Peli1, Adprs,
Nxt1, Gclc, Ddit4l, C17h6orf62-ps1, Akr1a1, Tln2, Fam98a, Gar1, Psmd3, Akr7a3, Pdia4, Nudt4, Exosc7, Nlgn2, Ddx1, Rps19, Insig2, Ddx6, Tmem41a, Ctsl, Degs1, Acaa1b, Pgam1, Glyatl2, Mogs,
Yars1, Brd2, Trim27, Chac1, Rsl1d1, Me1, Ran, Fbl, Imp3, Pon1, Arrdc2, Psma5, Mrto4, Ciapin1, Nifk, Hmox1, Ssr3, Nqo1, Psma4, Cavin3, Psma1, Afg3l2, Rps8, Eef1b2, Ugdh,
Ap2b1, Gstm1, Gsta3, Gars1, Smad5, Itih3, Hmga2, Fkbp1a, Pabir1, Hnrnpa1, Rps10, Psmd4, Tmem147, Rbm25l1, Tmed9, Kcna2, Tacr1, Gsta2, Shmt2, Egfr, Akr1c14, Rpl10, Amacr, Tnfrsf12a, Fth1, Klkb1,
Slc40a1, Ube2b, Eif2s1, Net1, Jagn1, Cdv3l1, Usp3, Rheb, Ncln, Mst1, Ugp2, Iars1, Ak3, Fkbp11, Psmc2, Polr2i, Canx, Rps17, Wdr12, Cyb5a, Srxn1, Cdc42, Agt, Eef1e1, Pemt,
Rpl29, Psmc4, Isyna1, Ybx1, Rai14, Gsr, Use1, Kansl2, Ibsp, Capn15, Serpina3m, C1h11orf58, Retsat, Srm, Hspa5, Nsun2, Slc48a1, ARD1, Trnt1, Vps51, Ap2m1, Rpl32, Csde1, Dnajb9, Pum3,
Pitpnb, Psma6, Rpsa, Txn1, Rpl10a, Ca2, Lman1, Rrp7a, Hspa8, C1qbp, Mrpl17, Txnrd1, Dohh, Ccdc86, Tcp1, UGT1A6, Serpini2, Cbs, Klf6, Psmc5, Asic3, Rack1, Eif3g, Gadd45a, Ppp2r1b,
Sars1, Slc25a30, Slc3a2, Dnajc12, Katnbl1, Herpud1, Tmed2, Cfl1, Olig1, Gnpnat1, Tuba1b, Sec22b, Psmd11, Osbpl9, Hmgn1, Enpp2, Psmb3, Inmt, Rpl23, Ldlr, Ubqln1, Myd88, Ttc1, Rps3a, Hmgcr,
Cdo1, Apoa1, Guk1, Ifrd2, Ywhag, Kti12, Etf1, Ghdc, Hspa13, Trir, RGD1561181, Sds, Rps11, Slc38a2, Lars1, Btf3, Pfkfb1, Ephx1, Vps33b, Sult2a1, Gpat4, Uso1, Gdf15, Cyp2c6, Ugt2b15,
Rpl39, Lgals8, Cfi, Spcs3, Hspb8, Hp, Osgin1, Lage3, Ccng1, Mrfap1, Mrpl9, Acta2, Rps6, Desi2, Rab5if, Gclm, Akr1d1, Prps1, Ptgr1, Ppan, Tnfrsf9, Uba2, RGD1563521, Pgrmc1, Rpl6,
Dnajc3, Spon2, Tat, Hspe1, Mgst1, Tpsb2, Orm1, Ccdc47, Pnpla2

Down-regulated or lower (315):
Sar1b, Diaph1, Cyp2a2, Apoa5, Pbld1, Mag, Rpl12, Rcl1, Kgd4, Gbe1, Serpina10, Ndufv2, Echdc2, Mgat4b, Oaf, Mdh2, Calm2, Hacl1, Ndufa5, Haao, Slc25a25, Esd, Cyp1a2, C4bpa, Gucy1b2,
Ldha, Nit2, Cul3, Mpnd, Cideb, Smpd1, Rida, Rnase4, Cdh1, Dlc1, Stard10, Cyp7a1, Macrod1, Ehhadh, Thnsl2, Dnase1l3, Dhtkd1, Acadl, Sdhd, Ldhal1, Tm4sf4, Glod5, Pnp, F10, Ca5a,
Nit1, LOC679725, Ddc, Tmem14c, Cyp3a18, Srd5a1, Nt5e, Ankrd13c, Pts, Ccl6, Fads1, G0s2, Lhfpl3, Aadac, Sult1e1, Mpst, Cd14, Yipf1, Aldh3a2, Zfp36l1, Pigr, Lamtor2, Alad, Clcn1, Mtarc1,
Nfe2l2, C2, Slc22a7, Mvd, Galnt11, Rbp1, Nfib, Xylb, Stac3, Abat, Cisd1, Mat1a, G6pc1, Selenof, Cp, Fabp7, Ahcy, Mfsd2a, Acly, Apcs, Fads2, Tsc22d1, Arhgef19, Slc22a18, Pmvk,
Chpt1, Dgat2, Adi1, Gk, Tbca, Ndufs2, Etfb, Acp2, Sc5d, Acadm, Tars1, Hsd17b6, Depp1, Rdh16, Gstt3, RGD1565157, Smpdl3a, Slc37a4, Cxxc5, Slc6a13, Itih4, Ephx2, Bkgd, Gamt, Cxcl12,
Cox7b, Aldh6a1, Cyp2f4, LOC120101643, Kank1, Pttg1ip, Ndufa3, Lrp1, Cyp2e1, Hhex, Atp5f1a, Baat, Upb1, Adhfe1, Isca2, Carhsp1, Mgmt, Serping1, Atp5mc3, Smim14, Cdc50a, Slc10a1, Nrbp2, RGD1565889, C4bpb,
Cebpa, Dpyd, Cyp3a23-3a1, Swi5, Rarres2, Mrps16, Acat1, Gls2, Dram2, Nr1h3, Slc19a2, Ndufb11, Sdhb, Grhpr, Fcgrt, Nrep, Hadh, Ei24, Ftcd, Eci3, Prodh1, Scp2, Grpel1, Msmo1, Selenop,
Wbp1l, Pah, Ltap1, Cmbl, Acsl1, Sumo3, Map2k5, Acss2, Uqcrc2, Vkorc1, Acox2, Comt, Adh1c, Ppdpf, Cyp2c22, Tst, Sdf4, C13h1orf115, Glul, Decr1, Apoa2, Serpind1, Nipsnap3a, Stt3b, Atp5f1c,
Ctsh, Abcb11, Atp5po, Npc2, Plekhb1, Amfr, Gcgr, Gchfr, Slc2a2, Sdc2, Urah, Rab17, Cyp8b1, Nr1h4, Tmem150a, Psmg1, Rnls, Mpc1, Pyroxd2, Pacc1, Nsdhl, Immt, Tmt1a, Azgp1, Nme3,
Nnt, Fabp1, Fmo5, Tmem256, Wfdc2, Khk, Rnf8, Mtch2, Vmp1, Kynu, Spp2, Anpep, Ndufb5, Mrps23, Mif, Aadat, Tspan31, As3mt, Cpt1a, Alb, Mrpl15, Rcbtb2, Nipsnap1, HSD3B, Col18a1,
Fmo1, Abhd14b, Dnpep, Optn, Hmgcs1, Dpys, Csad, Gck, Maob, Pccb, Dhrs3, Lhpp, Furin, Lias, Pgrmc2, Stat2, Psme1, Mcee, Prodh2, Txnip, Mrps33, Stap2, Gc, Rnf128, Hibadh,
Clpx, Hadhb, Ca3, Acaa2, Tmem176a, Cpb2, Hrg, Crot, Crat, Fasn, Cdip1, Gnmt, Ndufs7, Slco2b1, Rfc1, Pxmp2, Churc1, Mtarc2, Urod, Slc25a10, Ang, Enpp3, Pon2, Fetub, Abcc6,
Trap1, Pnrc1, Cops9, Idi1, Ece1, Cd302, Hnrnpm, Cyp2c11, Cth, Sult1a1, Asgr1, Ndufb8, Ethe1, Apoc1, Gckr
